# CPC006 SNU1040 6H-salermide-120.0

Organism: Homo sapiens
Source: Enrichr library LINCS L1000 Chem Pert
Set type: genes differentially expressed after treatment with a drug or compound
Resource: https://clue.io/

Up-regulated or higher (73):
- A4GALT (alpha 1,4-galactosyltransferase (P1PK blood group))
- ABHD6 (abhydrolase domain containing 6, acylglycerol lipase)
- ACTG1 (actin gamma 1)
- ADCY9 (adenylate cyclase 9)
- ALG8 (ALG8 alpha-1,3-glucosyltransferase)
- ALPK1 (alpha kinase 1)
- APOOL (apolipoprotein O like)
- ARID4B (AT-rich interaction domain 4B)
- ASAP2 (ArfGAP with SH3 domain, ankyrin repeat and PH domain 2)
- ASB8 (ankyrin repeat and SOCS box containing 8)
- ASRGL1 (asparaginase and isoaspartyl peptidase 1)
- ATP5F1D (ATP synthase F1 subunit delta)
- ATXN2L (ataxin 2 like)
- BAG3 (BAG cochaperone 3)
- CHD5 (chromodomain helicase DNA binding protein 5)
- CNMD (chondromodulin)
- COPS7B (COP9 signalosome subunit 7B)
- CYP51A1 (cytochrome P450 family 51 subfamily A member 1)
- DLD (dihydrolipoamide dehydrogenase)
- DTNA (dystrobrevin alpha)
- ELOVL6 (ELOVL fatty acid elongase 6)
- GAL3ST1 (galactose-3-O-sulfotransferase 1)
- HAVCR1 (hepatitis A virus cellular receptor 1)
- HTR5A (5-hydroxytryptamine receptor 5A)
- HTRA1 (HtrA serine peptidase 1)
- HUNK (hormonally up-regulated Neu-associated kinase)
- IER3IP1 (immediate early response 3 interacting protein 1)
- IGF1R (insulin like growth factor 1 receptor)
- IGF2BP2 (insulin like growth factor 2 mRNA binding protein 2)
- IGHM (immunoglobulin heavy constant mu)
- IL22RA1 (interleukin 22 receptor subunit alpha 1)
- IL27RA (interleukin 27 receptor subunit alpha)
- IMPDH1 (inosine monophosphate dehydrogenase 1)
- INSL3 (insulin like 3)
- IQGAP1 (IQ motif containing GTPase activating protein 1)
- ITGA4 (integrin subunit alpha 4)
- JAG2 (jagged canonical Notch ligand 2)
- KCND2 (potassium voltage-gated channel subfamily D member 2)
- KCNJ5 (potassium inwardly rectifying channel subfamily J member 5)
- LAMB4 (laminin subunit beta 4)
- LDLRAP1 (low density lipoprotein receptor adaptor protein 1)
- LGI1 (leucine rich glioma inactivated 1)
- LRPAP1 (LDL receptor related protein associated protein 1)
- MAGOHB (mago homolog B, exon junction complex subunit)
- MAP2K2 (mitogen-activated protein kinase kinase 2)
- MICALL1 (MICAL like 1)
- MTMR1 (myotubularin related protein 1)
- MTMR7 (myotubularin related protein 7)
- NALF2 (NALCN channel auxiliary factor 2)
- NCAPD2 (non-SMC condensin I complex subunit D2)
- NCR3 (natural cytotoxicity triggering receptor 3)
- NOTCH1 (notch receptor 1)
- NPHP4 (nephrocystin 4)
- NR0B2 (nuclear receptor subfamily 0 group B member 2)
- NSUN6 (NOP2/Sun RNA methyltransferase 6)
- OGFOD1 (2-oxoglutarate and iron dependent oxygenase domain containing 1)
- OGFRL1 (opioid growth factor receptor like 1)
- PARD3 (par-3 family cell polarity regulator)
- PAX4 (paired box 4)
- PEBP1 (phosphatidylethanolamine binding protein 1)
- PIP (prolactin induced protein)
- PIP4K2A (phosphatidylinositol-5-phosphate 4-kinase type 2 alpha)
- PLCE1 (phospholipase C epsilon 1)
- PPFIBP2 (PPFIB scaffold protein 2)
- PPIA (peptidylprolyl isomerase A)
- PRDM16 (PR/SET domain 16)
- PRPF4 (pre-mRNA splicing tri-snRNP complex factor PRPF4)
- REEP4 (receptor accessory protein 4)
- RELB (RELB proto-oncogene, NF-kB subunit)
- RGS9 (regulator of G protein signaling 9)
- TCF20 (transcription factor 20)
- TM4SF1 (transmembrane 4 L six family member 1)
- TM6SF1 (transmembrane 6 superfamily member 1)

Down-regulated or lower (104):
- ABCF1 (ATP binding cassette subfamily F member 1)
- ABCG1 (ATP binding cassette subfamily G member 1)
- ABHD2 (abhydrolase domain containing 2, acylglycerol lipase)
- ACO2 (aconitase 2)
- ADD3 (adducin 3)
- AGRP (agouti related neuropeptide)
- AK2 (adenylate kinase 2)
- AMPH (amphiphysin)
- AMZ2 (archaelysin family metallopeptidase 2)
- ANKRD10 (ankyrin repeat domain 10)
- ANKRD55 (ankyrin repeat domain 55)
- ANO2 (anoctamin 2)
- AP3S2 (adaptor related protein complex 3 subunit sigma 2)
- APEH (acylaminoacyl-peptide hydrolase)
- APOB (apolipoprotein B)
- APOC4 (apolipoprotein C4)
- APPBP2 (amyloid beta precursor protein binding protein 2)
- ARHGAP25 (Rho GTPase activating protein 25)
- ARPP19 (cAMP regulated phosphoprotein 19)
- ASH1L (ASH1 like histone lysine methyltransferase)
- ATG12 (autophagy related 12)
- ATP5MG (ATP synthase membrane subunit g)
- ATP8A1 (ATPase phospholipid transporting 8A1)
- ATXN7L1 (ataxin 7 like 1)
- B3GAT1 (beta-1,3-glucuronyltransferase 1)
- BLNK (B cell linker)
- BLOC1S1 (biogenesis of lysosomal organelles complex 1 subunit 1)
- BMP2K (BMP2 inducible kinase)
- BMP8A (bone morphogenetic protein 8a)
- BRCA2 (BRCA2 DNA repair associated)
- BTC (betacellulin)
- C2 (complement C2)
- C3 (complement C3)
- C5 (complement C5)
- CACFD1 (calcium channel flower domain containing 1)
- CAMK1G (calcium/calmodulin dependent protein kinase IG)
- CASP10 (caspase 10)
- CASP3 (caspase 3)
- CCN2 (cellular communication network factor 2)
- CCNL2 (cyclin L2)
- CD59 (CD59 molecule (CD59 blood group))
- CDKN1C (cyclin dependent kinase inhibitor 1C)
- CEP135 (centrosomal protein 135)
- CGGBP1 (CGG triplet repeat binding protein 1)
- CHI3L1 (chitinase 3 like 1)
- CIB2 (calcium and integrin binding family member 2)
- CLN5 (CLN5 lysosomal BMP synthase)
- CNN3 (calponin 3)
- CRYZL1 (crystallin zeta like 1)
- CYP2A6 (cytochrome P450 family 2 subfamily A member 6)
- CYP4A11 (cytochrome P450 family 4 subfamily A member 11)
- DEPDC5 (DEP domain containing 5, GATOR1 subcomplex subunit)
- DHRS2 (dehydrogenase/reductase 2)
- DTNB (dystrobrevin beta)
- DUSP10 (dual specificity phosphatase 10)
- DVL2 (dishevelled segment polarity protein 2)
- EED (embryonic ectoderm development)
- EGFR (epidermal growth factor receptor)
- EPB41L1 (erythrocyte membrane protein band 4.1 like 1)
- EPHA3 (EPH receptor A3)
- ERAP1 (endoplasmic reticulum aminopeptidase 1)
- ESS2 (ess-2 spliceosome associated protein)
- FBXO38 (F-box protein 38)
- FKBP4 (FKBP prolyl isomerase 4)
- FLOT1 (flotillin 1)
- FMO2 (flavin containing dimethylaniline monoxygenase 2)
- GABRR2 (gamma-aminobutyric acid type A receptor subunit rho2)
- GBX2 (gastrulation brain homeobox 2)
- GCAT (glycine C-acetyltransferase)
- GNAS (GNAS complex locus)
- GNG11 (G protein subunit gamma 11)
- GP2 (glycoprotein 2)
- GTF3A (general transcription factor IIIA)
- GZMK (granzyme K)
- H3C11 (H3 clustered histone 11)
- HGSNAT (heparan-alpha-glucosaminide N-acetyltransferase)
- HLTF (helicase like transcription factor)
- HMG20B (high mobility group 20B)
- HROB (homologous recombination factor with OB-fold)
- HSPH1 (heat shock protein family H (Hsp110) member 1)
- HTR3B (5-hydroxytryptamine receptor 3B)
- IDH2 (isocitrate dehydrogenase (NADP(+)) 2)
- IFNA2 (interferon alpha 2)
- KIF14 (kinesin family member 14)
- KXD1 (KxDL motif containing 1)
- LIPA (lipase A, lysosomal acid type)
- LYRM1 (LYR motif containing 1)
- MELK (maternal embryonic leucine zipper kinase)
- NMT1 (N-myristoyltransferase 1)
- PAK6 (p21 (RAC1) activated kinase 6)
- PHGDH (phosphoglycerate dehydrogenase)
- PIK3R4 (phosphoinositide-3-kinase regulatory subunit 4)
- PUM2 (pumilio RNA binding family member 2)
- RAB27A (RAB27A, member RAS oncogene family)
- RFC2 (replication factor C subunit 2)
- RPS5 (ribosomal protein S5)
- RXYLT1 (ribitol xylosyltransferase 1)
- SKP1 (S-phase kinase associated protein 1)
- TIMP2 (TIMP metallopeptidase inhibitor 2)
- TNFRSF4 (TNF receptor superfamily member 4)
- USP14 (ubiquitin specific peptidase 14)
- ZNF862 (zinc finger protein 862)
- ZNF91 (zinc finger protein 91)
- ZW10 (zw10 kinetochore protein)
